Organism: Homo sapiens
Source: Enrichr library L1000 Kinase and GPCR Perturbations
Set type: genes differentially expressed after knockdown, knockout, mutation or overexpression of the named gene
Resource: https://clue.io/

Up-regulated or higher (300):
ZC3H11A, PDGFA, MTHFD2L, PDCD1, CACNA1B, BTN2A3P, ZNF234, VCPKMT, LRP1B, CUL9, NCKIPSD, ZKSCAN5, NPTX1, SARS1, INE1, AFG2B, LARS2, TCP10L, VENTX, LZTFL1, MAP1A, CXCR1, ZXDC, ZNF304, PRKCQ,
PIKFYVE, CFAP45, RAB40A, IMPACT, TMEM183A, POU3F4, FARS2, PCCA, BEGAIN, ERBB3, PRKCH, TLE6, EDN2, SHCBP1L, ARID4A, TMA16, MTFR1, NEURL1, BEST1, SIGLEC8, HRH2, ZBTB20, TERT, GATB, UGT2B15,
BCAP29, SCARF1, UBE2K, HOXD3, PIK3R3, OXSM, ZBTB38, FAM86C1P, AFAP1, CAPN7, SCAI, MSH4, ITGA6, L3MBTL1, CCDC85B, CACNB2, LRRC32, ATP2B3, ITGA9, FOXD3, BFSP1, SH2D3C, AAK1, LAP3, FAM90A1,
MAML3, KANK3, CYB5R2, LRPPRC, FAM76A, NR2C2, TAF1, CD226, FLJ42627, CELSR3, RPS3A, AQR, HOXD9, ANKRD12, PRKACB, SYNJ1, CAPN5, CEP295, STX4, PAK5, EXOSC5, POLRMT, HOXA7, LOXL2, SLCO1A2,
TBC1D5, ACACB, FPGT, CEP164, C5AR2, SEPTIN11, RPUSD2, CYTIP, MNX1, RAPSN, DTNB, HHLA2, MIA2, TEKT2, IL18BP, PCSK6, NR2E3, CASP10, TNFSF18, CLEC4E, LRRC19, WDR25, INVS, RGR, STMN4,
FAM224A, SRP72, URB1, SLC28A1, GHR, VPS13A, TSKS, TNFSF11, CRACDL, SCGB1D2, PKNOX2, DIRAS3, TBX1, NR5A1, PDE3B, MYB, MAPK4, MAGI1, DEFA6, ZNF34, MRPL16, E2F3, HOXB8, SPAG11B, INTS3,
ZNF426, IFNA2, SEC24D, SLC24A1, MAGEB3, KCNMA1, PMPCB, TREH, DOC2A, FLJ20712, LRIG2, DLG3, ZNF419, SACK1E, SPP2, MMACHC, GNB1L, MOSPD1, SIRT5, TRAPPC10, C2orf42, PCBP3, SLC49A3, ALDH1L1, ZSWIM1,
TCP1, NEMP1, GRIN2B, DRC8, H3-4, RBM26, GPR161, SLC16A8, ZNF440, ZNF227, OBP2A, LINC00472, RIOK2, AVP, ID2, LPCAT4, CNTN2, ATG5, DNAJC6, HECA, PHC1, ROBO4, LGALS4, TRPM6, TGFBRAP1,
GAL3ST1, IGSF9B, LY6G6E, TMPRSS6, UBTF, PNLIP, FICD, IREB2, BLZF1, PRRC2C, TRMT13, CDCP1, PAWR, SUPT7L, NDUFAF7, DOCK3, GADD45GIP1, SLC12A3, MACIR, MLH3, MPP2, CEBPZ, APOBR, PDE4DIP, AKAP6,
ATXN3, CHTOP, UTP25, PRLH, TMEM38B, INSR, MSR1, ZMAT4, TTLL5, PPAN, NDUFA8, CLIC2, BRSK2, ZNF41, ZNF783, SLC30A4, BRD7, GVINP1, NFAT5, HERC4, GUCY2F, SCN9A, LMTK2, GCG, GRM8,
SPATA7, PPP1R3D, MVB12B, FOCAD, OR3A2, RAMP2, CCT8L2, GNB5, MALT1, PIGQ, DPEP3, MSH2, ARHGAP12, SLC7A6, MFAP1, SNX15, KLRD1, MIPEP, RP2, OTUD4, SLC34A1, MILR1, TEX41, PDCL, TYW1,
HOXA2, MFF, FSCN2, SOS2, RNASEL, RALGAPB, LOC257152, POGLUT1, CA5A, HNF4G, SOCS2, CEP152, PLA2G3, TEX2, RIOX2, CNBP, RFXAP, ARSL, RHOC, BCAN, DGCR6L, FA2H, LAGE3, LPAR3, ATP5PD

Down-regulated or lower (300):
AAAS, ABRAXAS2, ACAN, ACTG2, ADAMTS20, ADCY10, AFF2, AGAP2, AGBL2, AKAP9, ALDOAP2, AMPD2, ANKMY1, ANXA2, ANXA2P3, ARHGAP1, ARHGEF4, ARHGEF5, ARL8B, ARSD, ATG4B, ATP2B4, ATP8B2, ATXN7L1, AZGP1P1,
BAZ2A, BMP1, BMPR1B, C10orf88, C11orf16, C13ORF41, CACNG4, CACNG5, CALR, CAPNS1, CASP9, CASZ1, CAV3, CBX7, CCN1, CCN2, CCNB1IP1, CCT5, CD177, CD48, CDC25C, CHFR, CHST2, CLCF1, CLPTM1,
CNGB3, CNN1, CNPY4, COL11A2, CRYGC, CTDNEP1, DDX23, DDX43, DENND5B, DGCR11, DHRS9, DIAPH1, DNAJC22, DOK2, DPH5, DSPP, DUSP3, DYNC1LI2, EDEM1, ELAVL3, ELAVL4, ENO1, EPHA2, EPS8L2, ERC2-IT1,
ERP29, EWSR1, EYA3, FAABTP, FAT2, FAXDC2, FBXL8, FETUB, FEV, FGB, FGF7, FKBP1A, FLJ11710, FMO6P, FN1, FOXE1, FUBP1, GABARAPL3, GAGE1, GDF11, GLP1R, GOLGB1, GRIA1, GRIN2C, GRWD1,
GSTM2, H2BC15, HAGH, HAUS5, HDAC1, HIVEP3, HLA-DPB1, HLA-DRB6, HNRNPUL1, HP1BP3, IDH3B, IL21R, IL3, IST1, ITGB3, ITPKC, JAG2, JAK3, KAZN, KCNH6, KDM1A, KDM8, KHDRBS1, KIAA0485, KIFC3,
KLK14, KRT24, KRT8, KRTAP5-9, KSR1, LANCL2, LGR5, LINC01565, LOC100507630, LOC440792, LOC79999, LRRC14, LSS, M6PR, MAB21L4, MANBA, MAPK8IP2, MAST2, MATN1, MBL2, MBOAT7, MDM4, MED21, MED9, MGAT5,
MINK1, MINPP1, MLX, MMP25, MOSPD3, MST1L, MTF1, MTMR1, MTSS2, MYH13, MYL10, MYOG, N4BP1, NABP1, NCAPH, NCR2, NDRG3, NECTIN1, NEFH, NIN, NOVA2, NPR2, NR1I3, NXN, OCM2,
ODF1, OR12D2, ORMDL2, OSBPL10, OSBPL11, OSBPL2, PABPN1, PAFAH1B1, PAK2, PAX9, PCDH1, PCYT1B, PDLIM4, PELO, PERP, PIAS3, PLAAT1, PNPLA2, PNPLA3, POLR3B, POLR3F, POMT2, POU6F1, PPP1R11, PRAF2,
PRDM5, PRKD1, PRKD2, PRPH, PRRC1, PRSS53, PSMA2, PSMD1, PTCD1, PTH2R, PTPN6, QPCTL, RABGGTA, RAN, RANBP10, RAPGEFL1, RAX, REEP2, RFPL3, RHOF, RNF121, RNPEPL1, ROM1, RPL6, RSU1,
RTN2, S1PR4, SCIN, SCN7A, SCP2, SDC1, SELP, SEMA4F, SEPTIN2, SFRP5, SH3BP1, SH3TC2, SIRT2, SIRT6, SIX5, SLC12A7, SLC1A5, SLC2A6, SLC35C1, SLC52A1, SLC5A4, SLC66A1, SMAD9, SMARCC2, SNRNP35,
STRA6, STUM, SYNGR1, SYNGR2, TBC1D29P, TBK1, TCP11L1, TFEB, THAP3, TINF2, TM9SF2, TMEM121, TMPRSS11D, TNF, TNS2, TOP3A, TPM2, TRAPPC9, TRBV10-2, TRIM10, TRPM1, TSPO2, TUB, TUBA1A, TXNL4A,
TYW2, UBE4B, UNC45A, URGCP, USP49, VPREB1, VPS41, VSX1, WDR33, WDR4, WDR83OS, WDTC1, WIPI2, WRNIP1, XRCC4, YARS1, YIF1B, ZC3HAV1, ZMYM6, ZNF208, ZNF221, ZNF257, ZSCAN16, ZWINT, ZYX

Gene list: MAP3K8 knockdown 96h HA1E
